Organism: Homo sapiens
Source: Harmonizome dataset LINCS L1000 CMAP Signatures of Differentially Expressed Genes for Small Molecules
Set type: small molecule perturbation
Association: gene-small molecule associations by differential expression of gene following small molecule perturbation
Measurement: gene expression by L1000 assay

Increased expression (14):
FZD7, DCTD, TIPARP, MAP7, UGCG, DAB2, PLPP3, SFRP1, TIMP3, KRT15, ALDH1A1, DUSP4, KRT7, PLK2

Decreased expression (10):
ORM1, CD93, CD9, MAGEA12, IFI27, ASS1, NFIB, CX3CR1, MAZ, 1060P11.3

Gene set: BRD-K07859598_-666_MCF7_6.0_h_10.0_um
